# LJP006 LNCAP 24H-ZSTK-474-10

Organism: Homo sapiens
Source: Enrichr library LINCS L1000 Chem Pert
Set type: genes differentially expressed after treatment with a drug or compound
Resource: https://clue.io/

Up-regulated or higher (137):
ABCG1, ALG13, AMIGO2, ANK3, ANKRD36B, APLP2, APOD, APPBP2, ARID4B, ASXL2, ATP11B, ATP9A, BAMBI, BHLHE41, BIK, BNIP3L, BPTF, CALCOCO1, CAMLG, CCNG2, CDK19, CDKN1B, CELF2, CHI3L1, CIRBP,
COLEC12, CST1, DCLK1, DIAPH2, DUSP4, EGR1, ENO2, ERBB2, ERBB3, ETV1, FABP4, FOXN3, FOXO4, FXR1, GCC2, GOLGA8A, GOLGA8B, GOLGA8H, GRB7, GSPT2, GUSBP3, HEATR1, HNRNPDL, HSD17B11, ID4,
IDS, IGBP1, IGFBP2, IGFBP3, IRS2, ITGA3, JAG1, KIZ, KLHL24, KLK5, LAMA3, LAMB2, LAMC2, LDOC1, LGALS8, LIMS1, LOC100272216, LOC100506168, LOC399491, MAFF, MLPH, MMP7, MYC, NNMT, NOP53,
NPIPA1, NPIPB3, NTS, OGT, OXTR, PBX1, PCSK5, PDGFRA, PDLIM5, PDZD2, PILRB, PKD1P1, PNMA2, PNRC1, PRKD1, PROM1, PTEN, PTGIS, PTGS2, PTN, RB1CC1, RGL2, RNASE1, RPL31, RPL38,
RPS11, SAT1, SCARB2, SECISBP2L, SELENOP, SEMA3C, SEMA6A, SGK1, SH3BGRL, SLC25A6, SLC75A1, SMYD2, SORL1, SPATA20, SPINT1, SPOCK1, SPRY2, SQSTM1, SRPX, STON1, TARBP1, TFPI2, TLE1, TM4SF1, TMEM63A,
TNFSF10, TOMM20, TPP1, TUSC3, URI1, USP34, VPS13B, VPS51, XIST, ZKSCAN1, ZMIZ1, ZNF83

Down-regulated or lower (123):
ZWINT, POLE2, CDC20, DIO1, SHMT1, GINS1, RNASEH2A, GATA3, TIMELESS, SNRNP25, CSRP1, MCM10, LMNB1, TRIP13, CDK2, PBK, DBI, DDX3Y, RFC3, SHCBP1, DDIT4, LIG1, TMPO, CYP1B1, ANXA6,
ASF1B, CENPU, ACTB, CDK1, EBP, SDF2L1, CDC42, COA3, DLD, H2AX, KIF20A, UBE2S, PLAUR, VDAC3, ENO1, CETN2, BRCA1, S100P, EIF4EBP1, MELK, TK1, MAD2L1, SPC25, EIF1AY, PSMB3,
MCM5, LTF, TUBB, MCM4, PCLAF, CDC6, AKR1B10, TMEM97, CHEK2, RFC4, MCM2, LMO4, APOBEC3B, ATP6V0E2, PRC1, NCAPG2, NEK2, DTL, CSTA, STMN1, TYMS, CKS1B, CCDC86, RAD51, IDI1,
UBE2C, RAB5IF, CDC25A, CDCA4, TUBG1, CCNE2, PHLDA2, LSM4, BIRC5, ELOVL6, MYBL2, CDC45, PIMREG, CEP55, TPX2, NCAPH, PNP, RAB11FIP1, FOXM1, RRM1, MYCBP, DHFR, MCM6, GINS2, NQO1,
FEN1, FANCI, MCM3, CCNA2, EZH2, ALDH4A1, MAL, IDH2, CKS2, MCM7, RRM2, CCNB2, NAT1, PCNA, AK1, CDC7, SUV39H1, ATAD2, RANBP1, H4C3, VRK1, RFC2, COTL1
